# ERBB2_knockdown_232_GSE8373

Organism: Homo sapiens
Source: Enrichr library Kinase Perturbations from GEO
Set type: genes differentially expressed after knockdown, knockout, mutation or overexpression of the named gene
Resource: http://www.ncbi.nlm.nih.gov/geo/

Up-regulated or higher (300):
ABL2, ACACA, ACE, ACOT9, ADGRB2, ADK, AFTPH, ALAD, ALDH5A1, ALG8, ALKBH5, ALOXE3, AMOT, ANAPC4, ANKMY2, ANKRD13D, ANKZF1, ANXA11, AP3D1, APLP2, APOC4, ARHGAP11A, ARK2N, ARMH3, ATP6V0B,
B3GAT1, BAIAP2, BCL2L11, BCL7B, BEX1, BUB1B, C10orf53, C10orf71, C11orf65, C18ORF21, C19orf12, C1orf159, C2orf76, C6orf118, CACNB2, CASKIN1, CCDC43, CD40, CD59, CDC42BPG, CDK5RAP2, CFTR, CHD6, CKLF, CKS2,
CLDN10, CNOT4, CNP, COG2, COMMD10, COMMD3-BMI1, COX10, COX5A, CP, CPSF4, CRADD, CTNNA1, CTNNAL1, CTSA, CYP27A1, DDX17, DDX25, DEPDC5, DHRS13, DLG3, DNAAF11, DPYSL4, DPYSL5, DVL2, ECPAS,
EDC3, EHD4, EID1, EIF2A, EIF2B2, EIF2B5, ELF2, ELOVL1, ENTPD5, ERLIN1, ESRRB, ETFB, EVC, EXOSC2, EXT2, F12, FAM234A, FBXL2, FMNL3, FTSJ3, FZD4, GARNL3, GFRA4, GFUS, GGA3,
GGN, GNB4, GNG13, GNG8, GPAA1, GTF2A1L, GTPBP1, H1-0, HEMK1, HHIP, HLA-DOA, HM13, HNF4G, HOXD4, HSD17B6, ID2, INTU, IRF7, ISLR, ITFG1, ITGA2B, ITGB4, IWS1, JAG2, JUP,
KCNIP2, KIAA0930, KLF13, KLF7, KLHL10, LAMB2, LDAH, LDHC, LGI4, LHX2, LIN7A, LLGL2, LMNB2, LOXL1, LRCH1, LRRC14, LSG1, LSM4, LXN, MAD1L1, MAGIX, MAP2K4, MAP3K8, MAPK3, MAPK8IP1,
MATK, MDGA2, MED31, MED9, MEX3D, MLC1, MLF1, MMAB, MRPL36, MRPL53, MSH2, MSH6, MSRB3, MTCH1, MTMR6, MUSTN1, MYH11, MYH4, NDUFB2, NF1, NFKBIL1, NFYA, NINJ1, NKG7, NONO,
NOXA1, NR2E1, NR3C1, NSUN3, NUDT4, NUTF2, NXPH3, ODAD4, OGDH, P4HA1, PAFAH2, PAQR8, PARK7, PARP1, PCOLCE2, PCYT1B, PDK3, PEDS1, PFAS, PIAS2, PILRB, PIM1, PLCZ1, PLEKHA4, PLXNA3,
POLD2, PPM1H, PPP1R1A, PPP1R1B, PPP1R2, PPP1R9A, PRIM1, PRM3, PRND, PRRX1, PSMG1, PTCD2, PTDSS1, PTGFRN, PTGS1, PTPRC, PURG, QPCTL, RAB10, RAB5C, RABGAP1L, RBKS, RHOB, RIMS3, RNF2,
RNF38, RRP1B, RSAD1, SACM1L, SDC2, SDHA, SEC23IP, SEMA3G, SFT2D3, SHANK3, SHKBP1, SKIC8, SLA, SLC22A17, SLC29A1, SLC35A4, SLC39A4, SLC4A9, SLC5A11, SLC7A1, SMAD2, SMARCD1, SNAI2, SNX1, SPSB3,
SRA1, SRPK2, ST3GAL1, STARD7, STK10, TAF4, TAF6, TAFAZZIN, TBCE, TEAD4, TES, THOP1, TIGAR, TM9SF2, TMEM106B, TMEM120B, TMEM65, TNFSF10, TNFSF12, TPR, TRAPPC14, TREH, TRIM3, TRMU, TRNT1,
TROAP, TSHZ2, TSPAN3, TTLL10, TTYH1, TXNDC5, UBE2O, UBE2W, UTF1, VAMP2, VAV1, VRK1, WAPL, WDR54, WDR74, WEE1, WIZ, WWC1, XRCC2, ZBTB32, ZBTB35, ZFYVE1, ZNF644, ZRANB3, ZSCAN12

Down-regulated or lower (300):
AARSD1, ABHD8, ACTL7B, ADA, ADAM30, ADAM33, ADAMTSL2, ADGRA3, ADHFE1, ADPRS, AHCTF1, AJAP1, AKR1E2, AP3B1, ARFGEF2, ARID5B, ARNT2, ARTN, ASPRV1, ATP13A2, ATP6V0A1, ATP6V0A4, ATP6V1G2, B4GALT6, BANP,
BAX, BCL2L1, BEX3, BIN3, BIRC2, C17orf75, C4orf36, C9orf50, CA14, CACNA1D, CANT1, CAPZA3, CBFA2T3, CCDC60, CCDC9B, CCNA1, CCND2, CCR6, CD109, CD247, CD8A, CDCA7, CDKL3, CFAP184, CFAP68,
CHMP7, CHST1, CIMAP1C, CMTM2, CNMD, CNTFR, COPS7A, COX6A1, CPXM1, CRK, CSPG5, CTBP1, CXADR, CZIB, DDX19B, DENND2A, DHRS7B, DLK1, DNAAF19, DNAJC16, DNAJC7, DNALI1, DUS1L, DUSP10, DUSP11,
ECE1, ECT2, EFCAB3, EPC1, ERP27, EXOC1, EXOSC8, FABP4, FAS, FAT3, FBXL3, FBXO31, FBXO45, FBXO9, FEZF2, FGF1, FGF14, FHIT, FJX1, FOSL1, FOXD1, FOXI1, FOXK2, FOXRED1, FRMD4A,
FSIP2, GABRA5, GADD45A, GET3, GGPS1, GIMAP4, GLT6D1, GNAI1, GNG4, GPX5, HCK, HCN1, HDHD2, HLA-E, HMG20B, HOMEZ, HOXD9, HSPA1L, HTR7, IER3IP1, IFNAR2, IFNGR1, IFT81, IL13RA1, IL18BP,
IL2, IRF3, IRF8, ITIH4, JPT2, KCMF1, KCNJ8, KIAA1614, KIF21A, KLC3, KLF9, KNDC1, KPTN, LARP6, LCN2, LCP2, LMLN, LOC728637, LONP1, LRIG1, LRP2, MAIP1, MAPKAPK2, MBD1, MBD3L1,
MCM6, MCPH1, MED22, MED27, MEF2D, MLYCD, MMP3, MOCS2, MRPL16, MRPS7, MTMR3, MTRF1L, MYO10, NANS, NCAPD2, NCAPH, NCK1, NDRG1, NDUFAB1, NDUFB3, NDUFB8, NFIC, NIT2, NKX2-6, NPB,
NUDT18, NUP62, OCIAD2, PARD3, PAX3, PCSK7, PGM2, PHB1, PHYHIPL, PIGS, PLA2G4B, PLSCR3, PLVAP, PPIL4, PPP1R8, PPP2R5E, PRDM16, PWWP2A, PYGO2, RAB22A, RASGRF1, RBL1, RBM44, RCE1, REPS1,
RERE, RETSAT, RGS14, RGS19, RHEB, RIOK1, RND1, ROCK2, RPS14, RPS6KA1, RPUSD2, RSPO3, RTN1, SARDH, SCARF2, SELENOF, SELL, SENP3, SEPTIN14, SEPTIN4, SEPTIN5, SFXN4, SH2D6, SHMT1, SIRT4,
SLC12A4, SLC25A25, SLC25A46, SLC27A5, SLC2A6, SLC37A3, SLC45A4, SLC4A11, SLC4A7, SLC6A13, SLC6A6, SLTM, SMAD6, SNRK, SNRPB, SNTG1, SNX25, SORBS3, SPINK5, SPZ1, SQOR, SS18, SST, ST8SIA5, STAC2,
STAT1, STK38L, STX6, STX8, SUSD6, SYNGR2, TAF10, TAF8, TBC1D8, TBL2, TCEAL5, TCP11L2, TEX101, THSD1, TINF2, TKT, TLE3, TMC7, TMED1, TMED4, TMEM160, TMEM91, TMPRSS4, TNF, TNFAIP8,
TNPO3, TNS4, TRARG1, TTF2, TTN, TTYH2, TUBB3, TWIST1, TYSND1, UBAP1, UBE2D1, UBQLN4, UPF2, UXT, VKORC1, VPS13A, WDR4, WDR7, XPNPEP2, XTBD1, XYLT2, ZFPL1, ZNF277, ZNF32, ZNRF4

Study: GSE8373
